# BRD-K34761198

Organism: Homo sapiens
Source: Harmonizome dataset LINCS L1000 CMAP Chemical Perturbation Consensus Signatures
Set type: small molecule perturbation
Association: gene-small molecule associations by differential expression of gene following small molecule perturbation
Measurement: gene expression by L1000 assay

Increased expression (339):
DESI1 NPVF LAG3 TSBP1 MARCKSL1 IL3 XRCC6 IL17A LASP1 NSUN7 KCND1 CFAP68 RAB26 FXR2 LINC00588 MROH9 ZIC4 ASIC1 FRAT1 NIT1 TCF20 DCAF1 EIF3D PHB2 ZNF232
DRAP1 COL19A1 POLDIP3 TFE3 RBCK1 TXLNA CD1D RRAGB EIF3G KIAA0930 POMGNT1 GNRHR SEMG2 CNOT9 TRPC5 MYT1 GPX5 TLR8 MRPL4 DALRD3 APOBEC1 SH2B1 RELN LINC01278 PKD1
CRTAM POU1F1 TRIM48 RPH3AL ZIC3 PKM GABRA6 ZNF80 MAGIX SRF RAB1B TULP2 BAIAP2L2 CFP CEP72 ARID1A RAD21L1 TMEM39B ZNF668 DVL2 TAB1 RPA4 FBXO7 FOXA1 HNRNPM
MGAT4C NDRG3 NRSN2 PRDM9 B3GAT3 FOXI1 FLII RFPL1 ADRM1 CDC25A NDUFAF5 NONO KDM8 MRGBP KRTAP9-9 PLCB4 MSX2 LRRC14 GCM2 RFX7 FAM168A ARAP1 NCOR1 COPZ1 ZNF157
IQCH NOL10 USH2A TEX12 HBD P3H1 VPS51 VENTXP1 BRD1 GARNL3 PARVB CAMKK2 SPATA20 PDZRN4 ADRA1D GDF11 RNF187 ZNF407 KIAA0319 ZNF674 TSC2 MIA2 ZNF287 BRD3OS ZNF154
POLRMT GGA1 CD300C PRAF2 SLC25A31 RNF19B SAMM50 IFNA5 KNL1 SF3B2 FBXO4 SCGN KBTBD4 CTAGE1 CLCA2 TNF ARHGEF10L ACADVL MN1 NUMA1 SARS2 STAMBPL1 KCNB1 CHD2 XYLT2
FAM13C MCF2L2 SLC4A2 GNG13 MAP2K2 LCK TNRC6B NLGN4Y ST18 EPHA7 PF4V1 TTLL1 NPLOC4 SLC6A1 PFN1 AGPAT1 ZDHHC3 DHX30 HDAC1 MIER2 HIGD2A VPS35L H2BC14 MMP27 OR6A2
OR2J3 PMFBP1 ARFGAP3 ZNF81 PPEF2 SLC38A10 ARPC4 CYLC2 ARHGAP1 SLCO1B3 ZNF41 EPHA2 IFNA8 CXXC1 GABRB3 MED15 ADAM7 MAP3K11 GTPBP1 DDX41 ATP1B4 PKD2L2 ATP8A2 USP21 STIM1
PGAP3 UBE2C POMZP3 LRRC47 FOXM1 SRRM1 DGKD ZNF214 ERAL1 ECSIT RUNX2 INPPL1 SPATA31F2P MAGEA8 CDH17 NSUN5 NID2 ESYT1 KCNV2 TRAF2 PHKA2 HAUS5 MYG1 RSAD1 BTC
CYP2R1 MAF HOXC10 RIC3 WNT3 RBMY2FP RGS3 DPM3 CCDC88C IFNA1 ARMH3 ZNF34 PIAS4 ZNF471 SOX12 MFN2 CYP7A1 EXOSC10 ZNF780B TLL1 SF3A2 ABHD14A SRSF4 KRT18 FAHD2A
FXYD1 TEAD4 CSTF2 PRR5 IFNG ZYX PYCR1 KCNV1 EIF3L CTDSP1 NLRP3 DIAPH3 PRR14 MLST8 FAM193B ADAMTS20 KIF4A PMCHL1 SCLY FOSB CLTA DFFB ITGAL KCNH2 RSF1
SNRNP70 GZMK CADPS MORC1 FAM135A SIX2 SEC14L3 CTIF RGS11 IGSF6 ZDHHC8BP HMGN5 SEMG1 PADI4 MAGEC3 MTMR7 CBLN1 DEFA5 ZBTB6 GTSE1 RING1 CA10 KDM1A ZFY RNF32
SLC22A3 CORO1B TBC1D10B WRAP53 CEP164 CDKL5 TRIM28 PIGV SLC39A2 SYT13 TUFM TXNL4B M6PR SMARCB1 RARS2 CELF1 SAGE1 COL8A2 HDGF SART1 PAX4 TM9SF4 GSC2 CNNM3 EXOSC7
KERA ARIH2 RAG2 FXR1 ARHGEF26 DNAJC28 ACIN1 ADGRV1 SLC25A15 ZBTB33 DGKB THPO OLFM4 SMURF1

Decreased expression (209):
TMEM50A, GDPD3, RPS18, CPM, SEPTIN10, MOXD1, TMEM165, RPS10, RPL23A, TEX10, SH3YL1, VGLL1, ENOPH1, RPS23, CCNC, CRYZ, PGRMC1, VAMP7, RPL37A, LAMTOR3, WNT8B, OBSCN, PPIA, TSPAN31, MAGEH1,
SLC6A4, SEMA6D, WWTR1, PHLPP2, PPIC, ERC2, COQ10B, RPL32, EML4, ELP3, OSTM1, PLP1, SLC13A3, PEG10, SLC22A8, IGF2-AS, PSORS1C2, PFKFB4, CYP46A1, SCNN1B, CGRRF1, MAGT1, SEPTIN8, LYPLA1, PPM1D,
MMD, HDAC11, DYNC1I2, SPTLC1, MCUR1, ATR, CAPN3, SLC35D2, SERPINA5, HOXA4, RB1, DHX40, EMC7, VDAC1, NOL8, SYK, CHRNA3, MTR, POLR2K, DYNLT3, AMD1, FRYL, AQP2, MEF2A, CYP19A1,
ADAMTS13, SYNDIG1, SAMD4B, RBBP8, RMI1, SLC17A5, SGCE, LARS1, ZNF451, PTP4A1, PKD2L1, ACSF2, CLDND1, TREML2, RAB5A, FZD6, CAND1, SLC18A3, RAPGEF5, ARSF, POLE3, ADSS2, SLC6A7, ATXN3, PSME3IP1,
RFK, SLC31A2, CRYAA, CLIC4, CRYGC, ERGIC2, ADGRA3, TMSB10, SLC9A6, SLC31A1, CYP27B1, MOCS2, TPT1, EIF3J, ABHD6, PAICS, KRT83, OSMR, MMP26, NPY, RPS27, BAZ1A, SNAP23, GPR20, WDFY3,
ASF1A, USP33, KRCC1, SLC26A2, GGH, CYB5A, DOK5, MRPL36, SHC3, HSPA12A, MOAP1, IHH, HELLS, HRH2, RPL41, NECAB2, FRMD1, PNMT, HIBCH, GDPD2, COX7B, GLO1, SEC24A, FAS, MDH1,
RGL1, PDYN, FANCI, PLLP, DBH, SLC4A4, COX7A2, TFB1M, MPC1, TMEM40, RRH, SIVA1, CEBPE, SLC25A40, SLC16A10, HIVEP2, PTH1R, CA7, PDZD2, RANBP9, REM1, ATAD2, STARD13, RPLP1, VAPB,
ETNK1, FANCE, PSMD6, FRAS1, CEP135, HADHA, NPR3, CCL22, STX7, ORC3, ENDOU, MIS12, TRAM1, TAF6L, GPR173, SERPINA6, RNASET2, CYCS, SCN5A, DONSON, CDKL2, CRYBB2, AKAP11, ATG5, ALG5,
QKI, RBM34, GOLPH3L, MEIS2, DCAF7, CETN2, CLINT1, NPAS1, RCN2
